Set: BRD-K17743125_belinostat_PC3_24_h_3.33_um
Species: Homo sapiens
Database: Harmonizome dataset LINCS L1000 CMAP Signatures of Differentially Expressed Genes for Small Molecules
Set type: small molecule perturbation
Association: gene-small molecule associations by differential expression of gene following small molecule perturbation
Measurement: gene expression by L1000 assay

Increased expression (154):
LEPROTL1, SERPINE1, CCN1, IFI27, IFI6, TUBB2B, PEG10, BST2, PLK2, CD47, CYBB, CAV2, ARHGAP29, HMGCS1, NRCAM, H3C10, BIRC3, MEGF9, IMPA2, ADAMTS1, IFI30, SPINK2, CBR1, ATP6V0D1, CCL20,
TNC, 1060P11.3, TXNRD1, RCAN1, EDNRB, NEDD9, BCL3, STOM, SULT1C2, OLFM4, TIPARP, LGMN, CSRP1, IDI1, MX1, RHOB, GSDMB, G0S2, MIR22HG, SPTSSA, PSAP, DACH1, ID4, CD24, PALLD,
FOXO4, GAGE3, UCP2, CLCA1, TSPAN7, LPL, DUSP10, ALDOA, PRKAR2B, CYFIP2, CES1, MMP3, MCAM, POLG2, C2CD2L, NFIL3, PELO, TUFT1, BTG1, TUBA1A, CDKN1A, GLIPR1, REG3A, ACKR3, MAF,
THAP12, TUBB2A, INHBA, CAP1, PLA2G15, CRISPLD2, NELFE, HPCAL1, UBE2S, SH2D1A, VNN1, TKT, NDNF, GRN, ABCF3, TPD52, AOPEP, ID2, IGFBP5, TAP1, PCP4, IFI44L, TOX3, CYLD, NR3C1,
CCND3, GET1, GDPD5, DHCR7, SLC26A3, ATF3, ATP6V0B, JUN, LIPG, JUND, MAPKAPK5, PCK1, MAN2B1, HBEGF, BAMBI, FAM117A, FABP1, VAT1, AAMDC, OSTM1, G6PD, MAGEA6, CCN2, IFIT1, REG1A,
ASMTL, ZBTB18, ATP6V1D, TCIM, SSBP2, EFNB2, NEU1, ITGA6, TPP1, MAGEA3, ACP3, GALNT6, WDTC1, TNFAIP3, NCAM1, TMSB15A, FGF13, SKIC2, REG1B, LRRFIP1, JARID2, DRAP1, GPX3, NOSIP, TBX3,
CCDC85B, DSTN, STAT1, SC5D

Decreased expression (115):
ABLIM1 ABR ACSL5 ADI1 ALDH1A3 ALDH3A1 ALDH5A1 ANO1 ANXA1 CBR3 CCNB2 CDK2AP1 CIRBP COL10A1 COL11A1 COL3A1 COL5A2 COL6A1 COMT COPS7A CRTAP CX3CR1 DCTD ELANE EPCAM
EPN2 ESR1 FABP5 FMOD FOXM1 GALNT12 GOLM1 GPATCH8 HDDC2 HDGFL3 HMGA2 HOMER3 HOXB2 HOXB7 HSD17B2 HSPB1 IGF2BP3 ITGB4 ITGB5 JADE2 KAT6B KEAP1 KMO KRT5 LMNB1
LOXL1 MAP4K4 MAPK13 MCM2 MCM5 MICALL1 MLPH MPDU1 MPO MSRA MUC5B MYOF NIBAN1 NME4 NMI NNT NT5E NUP62 OGFOD3 P2RX4 P4HTM PCBD1 PCLAF PCNA PDE4A
PDGFRA PLAU PLPP2 PMP22 POLE2 PON2 PTGIS RAB25 RAMP1 RNH1 RXYLT1 S100A2 S100A7 SCGB2A1 SCUBE2 SERPINA1 SERPINA3 SH3YL1 SLC2A10 SLC35F2 SORBS3 SPAG4 SPR SUCLG2 SUV39H1
TFDP1 TLCD3A TMF1 TNS3 TOP2A TYMS UBE2E3 UFC1 ULK2 USP13 USP22 ZFP36L1 ZFP36L2 ZNF264 ZWINT
